Gene set: Gli2F Gli3F Wnt1-Cre Hand2F GSE141431 1
Species: Mus musculus
Database: Enrichr library RNAseq Automatic GEO Signatures Mouse
Study: GSE141431
Set type: genes differentially expressed between conditions of a GEO RNA-seq study

Up-regulated or higher (250):
6430550D23Rik, Rxfp1, Mras, Eif4a3l1, Sardh, Grtp1, Epha10, Tmem267, Ago4, Six2, Rsph3b, Slc13a1, Dcx, Cyp2s1, mt-Atp6, Dsc3, H4c16, Ypel2, Bcl11b, Lima1, Wdr17, Rprm, Sim2, Grip2, Zfhx3,
CR974586.6, 1700048O20Rik, Tti2, Scd1, Gsr, Tbx3, Gm9923, Gm5620, Gm15181, Prelid3a, Gm8399, Uchl1, Enox1, Gse1, Gm6685, Cd27, Iah1, Gm11879, Htr6, Synpo, Atn1, Fibin, Wnt9b, Irf2bpl, Npffr2,
Klf12, Osgep, Gm12739, Reep4, Zfp747l1, Insr, Cenpv, Eva1a, Tspan11, Bach2, Psmb5, Ctss, Phtf1, Dlx6, Abca16, Zfp963, Chrnb4, Rab36, Shc3, Brms1l, mt-Co3, Lrrc4b, Kpna2-ps, Shh, Fam133b,
Phf21b, Ptgr3, Zfp868, Nbl1, Gm3095, Apoo-ps, Cep68, Eya4, Dkk1, Ppp1r3e, Aatk, Or2y7, Tbx4, Ric1, Tmem200b, Gabra2, Tns3, Zfp9, Gm14288, Frmd6, Dmbt1, Nanp, Pex5l, Acp3, Axin2,
Col24a1, 4833420G17Rik, Crat, Gnaz, Kcnn1, Gm5937, Slc39a14, Lmx1a, Sp9, Ebf3, Lhx8, Slc6a17, Tenm4, Zfp423, Rassf9, Rcor3, Brme1, Tssk6, Itgam, Gngt1, Gm10521, 3110070M22Rik, Gm6061, Acad12, Gm10548,
BC049730, Nsg1, Rassf10, Tns1, Pcsk5, Plxna4, Tnfaip6, Hs3st3b1, Septin3, Gm7666, Lpar1, D7Ertd443e, Flvcr2, Best3, Foxi3, Rnaseh2b, Pde4d, Inpp4b, H2bc24, Gm4875, Gm2011, Gm12397, Cd74, Trim6, Angpt2,
Gm5851, FUT10, Rsad1, Tmem260, Gm13410, Prrx1, Ednra, Gria1, Usp17la, Tcp11, Mpped2, Gm3667, Dynlt1a, Pld5, Espnl, Prdm16, Prkacb, Dock5, Mapk10, Tshz1, Pcdhb19, Dnm3, Atp8b5, Fyb1, Gm15772,
Kremen2, Crym, Tent2-ps1, Pcdh10, Gm5586, Ppm1d, Dicer1, Ssbp3, Klhdc9, Kcna6, Nhlrc1, Gm7902, Gm2974, Hes1, Gm16425, Gm6356, Rpl27rt, Ptpn23, Rab11b-ps2, Alx3, Slfn9, Lrba, Cacna1g, Mab21l2, Rasgrp1,
Tex264, Tnfrsf13c, C920009B18Rik, Ccdc81, Fbln2, H3f3c, Gm3411, Gm5869, Gm3739, Rgs7, Pop1, Jph4, Dlx5, Ca12, Tmc3, AW551984, Cyp2j13, H2-DMa, Hmx1, Mex3b, Cacna1c, Fhod3, Gm3558, Ank3, Bcas1,
Sp140, Igf2bp1, Opcml, Rarg, Cyp26c1, Cacna1d, Irx1, Haus4, Cap2, Clip4, Gm3696, GM21967, Dnm1, Otor, Alx4, Thbs4, Ubl4b, L1cam, Cfap47, Rspo2, Amd-ps3, Gm7901, Gm11263, Nln, Pin4-ps

Down-regulated or lower (249):
3425401B19Rik, Abcb1b, Abcc3, Abi3bp, Abracl, AC149090.1, Acvrl1, Adam15, Adamts1, Adamts9, Adgra2, AF529169, Ak5, Akap12, Amph, Ank, Anxa6, Apela, Apip, Arl4c, Arrb1, As3mt, Asb18, Asic4, Bbs4,
Bcam, Bmal2, Bmp5, Btg3, C130074G19Rik, Cacna1i, Ccdc121, Ccdc9, Cd34, Cd55, Cers4, Cgnl1, Clcf1, Cldn11, Cobl, Cobll1, Col13a1, Col9a2, Colec10, Crb2, Csf1r, Csrp2, Ctsc, Cubn, Cygb,
Dapl1, Des, Dio2, Dio3, Dock8, Dph5, Dsg2, Dusp26, Duxbl1, Dynlt1-ps1, Egfl6, Egr1, Eps8l2, Fgf13, Fhl1, Fndc3c1, Foxc2, Foxd1, Foxd2, Foxe1, Foxf1, Foxf2, Foxi2, Foxl1, Foxq1,
Frem2, Fstl1, Fzd5, Gapdh-ps16, Gbp4, Gfra1, Ggt7, Ghr, Gli1, Gli2, Gli3, Gm10123, Gm10146, Gm10221, Gm10359, Gm11007, Gm12671, Gm13237, Gm13534, Gm14654, Gm14760, Gm2007, Gm20449, GM20721, Gm28437,
Gm3375, Gm4149, Gm4202, Gm5127, Gm6863, Gm7332, Gnas, Got2-ps1, Gpr50, Gria4, H2az2, H2bc23, H2bc8, Hey1, Hid1, Hipk4, Hoxb2, Hsd11b2, Ifngr1, Igfbp5, Isl1, Isl2, Itfg2, Itga3, Jag1,
Jun, Kansl2-ps, Kcnc3, Kcne3, Kcnf1, Klhl6, Krt19, Lactb, Lamc3, Tbx1, Lrp2, Ltv1, Lum, Lypd6b, Madcam1, Maf, Magel2, Map1b, Masp2, Mcur1, Med4, Meis2, Hgf, Mettl24, Mgat5b,
Mipep, Mme, Ms4a6d, Msc, Mtcl1, Mtus1, Myo6, Myrf, N4bp3, Ndn, Ndufa1, Nefm, Ngf, Nid1, Nkx3-2, Npnt, Npr3, Nrp1, Oit3, Or1ab2, Otogl, Otud7a, P3h2, Palm3, Pag1,
Parm1, Parp2, Pcdhac2, Pctp, Pde3a, Pde4b, Pdgfc, Pet100, Phactr2, Phb1, Pin4, Pla2g4a, Plagl1, Plat, Plcb1, Plk2, Pnpo, Pole2, Ptch1, Ptch2, Ptprz1, Pmp22, Rab3b, Rab43, Ralb,
Rbp1, Rbpms, Rell1, Rerg, Rflna, Rgs5, Robo2, RP24-459A4.4, Rpl23, Rpl26, Rps6ka3, Sat1, Scn5a, Sdc2, Sec24d, Sez6l, Shisa2, Slc1a3, Slc44a5, Slc8b1, Slitrk5, Smim24, Sod3, Sorcs2, Sox2,
Sparcl1, Spint2, Stard8, Stk39, Synpo2, Tagln2, Tcf21, Tgfbi, Thbd, Tle4, Tlr2, Tmsb4x, Tnc, Tox2, Tpd52l1, Trem2, Tspoap1, Tub, Uaca, Ubl3, Upp1, Usp29, Zfp993, Zim1
